Organism: Homo sapiens
Source: Harmonizome dataset Carcinogenome Chemical Perturbation Carcinogenicity Signatures
Set type: small molecule perturbation
Association: gene-small molecule perturbation associations by differential expression of gene following small molecule perturbation
Measurement: gene expression by L1000 assay

Increased expression (35):
- CASP2 (caspase 2)
- ABCC5 (ATP binding cassette subfamily C member 5)
- FCHO1 (FCH and mu domain containing endocytic adaptor 1)
- NARS2 (asparaginyl-tRNA synthetase 2, mitochondrial)
- GPATCH8 (G-patch domain containing 8)
- ERO1A (endoplasmic reticulum oxidoreductase 1 alpha)
- ALG8 (ALG8 alpha-1,3-glucosyltransferase)
- AURKB (aurora kinase B)
- MMP2 (matrix metallopeptidase 2)
- RBBP5 (RB binding protein 5, histone lysine methyltransferase complex subunit)
- IGF2BP2 (insulin like growth factor 2 mRNA binding protein 2)
- WIF1 (Wnt inhibitory factor 1)
- RSF1 (remodeling and spacing factor 1)
- SNX7 (sorting nexin 7)
- SRC (SRC proto-oncogene, non-receptor tyrosine kinase)
- CDH11 (cadherin 11)
- SH2D4A (SH2 domain containing 4A)
- HNRNPH1 (heterogeneous nuclear ribonucleoprotein H1)
- MDM4 (MDM4 regulator of p53)
- NOD1 (nucleotide binding oligomerization domain containing 1)
- KAT6B (lysine acetyltransferase 6B)
- POLD3 (DNA polymerase delta 3, accessory subunit)
- AAMDC (adipogenesis associated Mth938 domain containing)
- PKN1 (protein kinase N1)
- SP140L (SP140 like nuclear body protein)
- EIF2S3 (eukaryotic translation initiation factor 2 subunit gamma)
- STRN3 (striatin 3)
- TAF1 (TATA-box binding protein associated factor 1)
- FSTL1 (follistatin like 1)
- ADA2 (adenosine deaminase 2)
- MTA2 (metastasis associated 1 family member 2)
- EMSY (EMSY transcriptional repressor, BRCA2 interacting)
- KDM3B (lysine demethylase 3B)
- CSNK1A1 (casein kinase 1 alpha 1)
- SMU1 (SMU1 DNA replication regulator and spliceosomal factor)

Decreased expression (22):
ARID4B, DHRS7, PCCB, NGRN, HSPD1, COPS7A, ACAA1, ATF5, BPHL, TM2D3, FAM171A1, CHORDC1, BASP1, KLHDC4, CCDC92, PSIP1, CBR3, IFT88, HOXC10, CTDP1, TUFM, ADAM15

Gene list: CRCGN017_MCF10A.WT.HP_24H:B18
flutamide 11.11 um perturbation at 24 h in MCF10A.WT.HP (Carcinogenome)
